Organism: Rattus norvegicus
Source: Enrichr library DrugMatrix
Set type: genes differentially expressed in rat or human cells and tissues after a compound
Resource: https://ntp.niehs.nih.gov/drugmatrix/

Up-regulated or higher (285):
Ephx1, Guk1, Cebpa, Phb2, Cyp1a2, Pi4ka, Psmd3, Slco2b1, Mrps7, Zfp330, Nipsnap1, Msmo1, Fads1, Immt, Tpsb2, Azgp1, Tat, Clic2, F5, Rps19, Afg3l2, Crot, Mtarc2, Sult1e1, Zfand6,
Lrp1, Rpl6, Larp4b, Rpl10, Abcb11, Mrpl14, Mrpl16, Plpp5, Tmed9, Msrb1, Hadh, Hprt1, Psme4, Ndufa5, RGD1564906, Pnpla2, Atp1b1, Rpl23, Ttn, Adtrp, Pfdn1, Sert1, C9, Me1, Atp5mc3,
Pitpnb, Dhrs1, RGD1563521, Thnsl2, Rpsa, Polg2, Rnf139, Klf9, Tomm22, Araf, Psmb10, Rarres2, Cyb5a, Stt3b, Slc10a1, Psmb7, Pigr, Ppcs, Cxcl9, Ppp4r3a, Nudt4, Rpl39, Ntmt1, Pnp, Srsf5,
Acaa1b, Samm50, Creg1, Retsat, Acads, Cyp51, Echdc2, Nupr1, HIAT1, Cidea, Vdac2, Usp3, Cul3, Decr1, Acaa2, Psmd5, Imp4, Mal2, Tmem97, Cth, Ugt2b15, Stau1, Hrg, Rcl1, Glod5,
Napa, Fads2, Tst, Apoo, Atp5f1d, Ppp1r3c, C1qbp, Pkdcc, Pop5, Rexo2, Kmt2b, Naxe, Psme1, Erlin1, Tbce, Manba, Eif5, Clk4, Rbbp7, Nme1, Amfr, Swi5, Ivd, Lamtor1, Dram2,
Pbld1, Slc25a33, Pgrmc1, Rps15, Acox2, Bnip3l, Tmem223, Aox1, Cyp7a1, Pfkfb1, Lamp1, Gstm1, Itpa, Ephx2, Acsm2, Echs1, Arap1, Utp3, Ndufs7, Myh9, Kgd4, Gda, Cyp2a2, Timm13, Tmem147,
Txndc15, Gpat4, Actl6a, Egfr, Cdc50a, Serpina10, UGT1A6, Cyp3a23-3a1, Pcca, Mrps23, Cdkn1a, Hmgcr, Mrpl28, Nr0b2, Rab11a, Glyatl2, Tmem134, Tyrobp, Sar1b, Bloc1s2, Usp5, Abcb6, Nit1, Psmb3, Gstt3,
Selenof, Nqo1, Sdhb, Prelid1, Cyp1a1, Dohh, Acadm, Macrod1, Tubb4b, Trappc6a, Copz1, Tjp1, Eif2s1, Akr1d1, Atp6v0b, Mif, Psmd12, Adh1c, Apoe, Mrpl9, Pfdn5, Orm1, Pon1, Gamt, Furin,
RGD1565157, Acsl4, Cox18, Slc17a5, Tsku, Reep6, Pmvk, Avpr1a, Tmed7, Micos10, Enc1, Nexn, Rmnd5a, Tob2, Mvk, Pgam1, Tmem256, Gar1, Map3k12, Tmem205, Acat1, Eif4a1, Pabir1, Grhpr, Csad,
Tmem14c, Ahcy, Spcs3, Cavin3, Pef1, St3gal6, Zfp354a, Pecr, Use1, Bkgd, Ninj1, Mrps33, Hpn, Pold4, Psmd2, Cggbp1, Psma6, Pxmp4, Cmbl, Selenbp1, Minpp1, Cldn3, Ndufb8, Apoa5, LOC302085,
Fgf2, Gsta2, Ubl3, Bsg, Rbis, Mat1a, Atp5mc1, Serp1, Cd14, Pmpca, Bpnt1, Plcg1, Akr7a3, Rps10, Gclc, Pex5, Vmp1, Lurap1l, Mrps16, Slc37a4, Ube2z, Nop9, Stbd1, Foxa1, Ube2l6,
Mcee, Myadm, Ugdh, Mlycd, Tmem176a, Enpp2, Cyp2c6, Nploc4, Cops4, Cyp3a18

Down-regulated or lower (315):
Aadat, Abcc6, Abhd2, Abhd8, Abi1, Acadl, Acadvl, Acly, Acox1, Acta2, Adamtsl4, Adhfe1, Adi1, Adora3, Ak2, Akap4, Akr1a1, Alad, Alas2, Aldh3a2, Aldh6a1, Amacr, Ang, Apoa1, Apoa2,
Arf4, As3mt, Asgr1, Asgr2, Asic3, Atf3, Atp5mf, Atp5pb, Atp5po, Baat, Bag3, Bckdhb, Bmp1, Btg2, Bzw1, C1h19orf12, C1qb, C1s, C2, C3, C4bpb, C5h1orf210, Ca3, Ca5a, Calm2,
Canx, Carhsp1, Cbs, Ccdc47, Ccl6, Cd302, Cd74, Cdc42, Cdh1, Cdh17, Cdo1, Cept1, Ces1c, Cfi, Churc1, Cisd1, Cisd3, Cltc, Cmpk1, Comt, Cox5a, Cox7b, Cp, Cpb2, Cr1l,
Creld2, Crym, Csrp1, Ctsc, Cxcl12, Cxxc5, Cyp2c11, Cyp2c22, Cyp2e1, Cyp2f4, Cyp3a9, Cyp4f6, Dab2ip, Dgat2, Dio1, Dmgdh, Dnase1l3, Dpys, Dstn, Dusp11, Dusp2, Dynll1, Ece1, Eci3, Eef1b2,
Ehhadh, Ei24, Enpep, Etf1, Etfb, F10, Fabp1, Fabp7, Fasn, Fbp1, Fcgrt, Fetub, Fgfr2, Fh, Fkbp1a, Fth1, G0s2, G6pc1, Gbe1, Gc, Gcgr, Gchfr, Gdi2, Ghdc, Gjb1,
Glul, Gnmt, Gspt1, Gys2, Hacl1, Hal, Hao2, Havcr1, Hmga2, Hmgn1, Hnrnpm, Hp, Hsd17b6, HSD3B, Hspa8, Hspe1, Ibsp, Icam1, Id2, Id3, Idh3g, Inhbe, Insig2, Isca2, Itih3,
Itih4, Itm2c, Jchain, Jun, Kank1, Kcna2, Kdelr2, Kmo, Kynu, Lamp2, Lcat, Ldha, Ldhal1, Lipc, Lmbrd1, LOC120101643, LOC120102456, LOC498277, LOC685548, Luc7l2, Macroh2a1, Manf, Map2k1, Map2k5, Mbl1,
Mgat4b, Mgmt, Mgst1, Mpst, Mrfap1, Mrpl15, Mrpl18, Mrpl27, Mrps5, Mst1, Mtarc1, Mxd4, Ndfip1, Ndufb7, Ndufv2, Nfe2l2, Nfib, Nlgn2, Npm1, Nptxr, Nr1h4, Nrep, Nsun2, Oaf, Os9,
Osbpl9, Osgin1, P4hb, Pah, Papss2, Pcbp1, Pck1, Pdia4, Pdia5, Pemt, Pgap6, Pgk1, Phlda3, Pklr, Plg, Pnrc1, Pc, Pon2, Popdc2, Prdx4, Prkd3, Proc, Prodh1, Prodh2, Prph,
Psma2, Psmb4, Pts, Pttg1ip, Puf60, Pxmp2, Rab29, Rack1, Rbp1, Rcbtb2, Rfc1, RGD1565889, Rida, Rnase4, Rnf19a, Rpl10a, Rpl32, Rpl35a, Rps11, Rps17, Rps20, Rps6, Rps8, RT1-Da, Scp2,
Sdc2, Sdf4, Sdhd, Secisbp2l, Selenow, Serpina3c, Serpina3m, Serpina3n, Serpind1, Serpini2, Shfl, Slc22a18, Slc22a7, Slc25a30, Slc34a2, Smad5, Smim14, Smpd1, Snrpel1, Snw1, Sod1, Sparc, Spp2, Sqor, Srd5a1,
Ssna1, Stac3, Stmn1, Sts, Suclg1, Sult1a1, SULT1C1, Sult2a1, Sumo3, Tacr1, Tagln2, Tarbp2, Tcp1, Tent2, Tgoln2, Tln2, Tmbim6, Tmem135, Tmem150a, Tmem254, Tprg1l, Tpt1, Tsc22d1, Tspan12, Tspan31,
Ttc13, Txn1, Txnip, Ube2b, Ubqln1, Uqcrh, Urah, Uso1, Vdac3, Vegfa, Vkorc1, Vps51, Vtn, Wbp1l, Zfp36l1

Set: Eperisone-501 mg/kg in CMC-Rat-Liver-5d
